TAK-875
Homo sapiens, Enrichr library LINCS L1000 Chem Pert Consensus Sigs

Set type: genes differentially expressed after treatment with a drug or compound
Resource: https://maayanlab.cloud/sigcom-lincs/#/Download

Up-regulated or higher (250):
ABCC5, ABHD6, ACKR1, ACSL5, ACTA2, ACTG2, ADAT1, ADH1B, AGTR1, AK4, AKAP7, ALDH1A1, ALDH1A2, ALDH3A1, ALDH5A1, ALDOB, ALOX5AP, ANG, APOBEC3A, APOC3, AQP9, ARG1, ARID5B, ATF3, BCL2A1,
BEX1, BEX4, BTG3, C1R, C1S, C2CD5, CAV1, CCDC86, CCNF, CD52, CD74, CDC20, CDCA4, CDH1, CEACAM1, CEACAM6, CEACAM8, CES1, CFH, CHEK1, CHEK2, CHI3L1, CHRDL1, CKS2, CLC,
CLEC4A, CPA3, CPB1, CRISP3, CSF2RB, CTNNBL1, CTSS, CTSZ, CXADR, CYB5A, CYP1B1, CYTIP, DAXX, DCXR, DDX3Y, DEFB1, DENND2D, DEPP1, DHRS3, DKK1, DNAJC9, DNMT3A, DUSP3, E2F2, ECI2,
EIF1AY, ELF1, ENO2, ENPP2, ENPP4, EREG, ETNK1, EVL, FABP1, FABP4, FABP5, FAM222B, FASN, FBXL14, FBXO11, FCER1A, FCGRT, FCN1, FERMT1, FEZ2, FGFR3, FGG, FKBP11, FKBP1B, FSD1,
FST, FTH1, FXYD3, G0S2, GALNT12, GALNT6, GATA2, GCA, GEM, GNAI1, GNAQ, GNG11, GPM6B, GPNMB, GYG2, HAS2, HEBP1, HERPUD1, HK2, HNRNPA0, HP, HPGD, HSD11B1, HSPA2, ID4,
IFITM1, IGFBP6, IL1R1, IVNS1ABP, JPT1, KDM3A, KDSR, KIF14, KRAS, KRT13, KRT15, KRT19, KRT5, LHFPL6, LMO4, LSP1, LY6D, LY96, MAP2K6, MGAM, MMD, MME, MMP12, MMP7, MPO,
MREG, MRPS16, MS4A3, MSX1, MT1X, MUC2, MUC5AC, MYLK, NEDD9, NHERF1, NUDT1, OAT, OLFM4, ORM1, OSBPL11, P2RY14, P4HA1, PAPSS1, PCK2, PCNA, PCOLCE2, PCTP, PDHX, PDZD8, PEA15,
PENK, PER2, PGC, PIR, PLBD1, PLPP3, PLSCR1, PLTP, PPP2R3C, PRG2, PSRC1, PTP4A1, QDPR, RAB38, RARRES2, RCAN1, RHOB, RHOH, RIPK4, RNASE1, RPS4Y1, RRS1, RUBCNL, S100P, SCD,
SERPINA5, SERPINE2, SERPING1, SHOC2, SIRT3, SLC25A13, SLC26A3, SLC2A3, SLC37A4, SLC47A1, SLC5A6, SLC6A8, SMAGP, SORBS1, SORD, SPARCL1, SPC25, SPINK1, SPOP, SPP1, SPRR3, SRC, STC2, STEAP1, STOM,
STX3, SULT1C2, TACC1, TCL1A, TF, TFF3, TGFA, TIMP3, TLK1, TNFAIP6, TRIB2, TSPAN13, TUBB2A, TYRP1, UAP1, UBE2E1, UGT2B4, VEGFD, VPREB1, WASF1, WIF1, ZC3H13, ZFP36L1, ZNF165, ZNF586

Down-regulated or lower (243):
MXRA7, MRPL9, FOXD1, PLXND1, DSE, PRPF4, MTUS1, DGKD, PAPSS2, CCR7, ABCC10, KLHDC3, CALML5, IKBKE, DCLK1, RYR1, SVIL, GNAS, MICAL2, TOB1, CDH6, RHOBTB3, ZNF266, MAPKAPK2, TUBB2B,
NFIB, RBFOX2, CSF1R, SPSB3, SC5D, PCP4, PIK3C2B, SPRY1, MYBPC1, ENTPD4, MYO6, TLR2, LUC7L, SRSF11, PLD3, NR4A2, PDZD2, IKZF1, DDX60, LAMB1, SCN3B, COL9A2, CIAO3, HERC6, KCNN2,
EIF3E, CDC25B, CCNB2, L1CAM, PRKCH, JUNB, TNIK, HBP1, RNH1, KBTBD11, KRT7, TIMP1, SNAI2, ADGRF5, REEP1, CALCA, AMDHD2, OGN, AKT3, CLDN4, CNPY3, KIF20A, DLK1, DOCK9, WT1,
MXRA8, LIPG, EHD2, COL16A1, NEFM, SPRY4, TTN, PAM, LIMCH1, PDE10A, LPAR2, SPON1, ANKRD10, RGS17, IL32, MN1, PRDX2, ME1, ZFPM2, SLC35A3, NVL, FARP1, CXCL10, ZNF185, FBXO28,
DEPTOR, AKR7A2, PBX3, DPP4, TPP1, LYN, ABCG1, COLEC12, HOOK2, GATA6, IRS1, CX3CR1, CDKN2C, PPBP, ITK, NOTCH2NLA, PRDX6, BASP1, RTN2, RGS5, INSR, PDGFRL, ADCY1, CD4, MMP13,
TNC, AVIL, ARHGAP29, NXN, NBL1, INPPL1, ADGRL2, RAB29, RGS3, FNBP1, IL17B, MATN2, HSPA8, TXNDC9, ARL6IP5, MAPK8IP3, LDOC1, BMI1, PIEZO1, ZIC1, PHACTR2, PEG10, ELOVL4, PHF10, SARAF,
NDP, ITGAV, NCALD, ASPN, MEST, HSPA1A, TAC1, NPY, GABRE, UCP2, SPG7, SNAP25, NID2, ESYT1, HOMER3, PLAAT4, SLC31A2, DMD, NRGN, MACF1, MMP14, CXCL14, PXMP2, MICALL1, WSB2,
CAPN2, DLD, COL9A3, AMIGO2, SCG2, UBE2A, MSLN, PIK3IP1, PLXDC1, DYNLT1, TNFAIP2, GZMK, GOLGA8A, TIMM9, CASD1, SIN3B, NBPF10, LGR4, ACADVL, SIDT2, MAMLD1, SMC1A, CP, STUB1, LRRN3,
DEGS1, LRRC17, ABCC3, CD55, DCX, RET, OSBPL10, OXA1L, TM9SF3, ARHGAP45, ATXN1, MX2, TNFSF4, SLC38A1, HNRNPA1, ACAD8, HAMP, ASS1, UBA7, ESRRG, SLC35E2B, GNMT, VCAM1, BSPRY, RFXANK,
HSPG2, TMED3, CEMIP, PON3, DENND3, PIK3R1, PLPP2, LRP10, CCNG1, PEX11A, ADCY9, ADGRG6, NME3, COL4A5, MLLT3, WDR6, PCLAF, NUPR1
